BRD4 (DataSet_03_420)
Homo sapiens, KnockTF

Method: differential expression after knockdown or knockout of a transcription factor or cofactor; direction is not given

Most changed genes, in the source's order (500):
MXRA8, LRRK2, ST6GALNAC2, GFPT2, SNORD1A, XDH, CYP4F29P, DMRT1, RYR2, CLDN10, STC1, KIF17, KLF4, MSMP, CFAP144P1, MIR26A2, RGMB, TOM1L1, UCKL1-AS1, WNT8A, COL5A1, BARX1, CASP12, DCLK2, ETNK2,
FSCN3, GJC3, LARGE1, MIR4326, TDO2, WDFY3, WWC2, CD300LB, DAND5, GPR52, HNF4G, KCNJ5, RP1L1, SEMA3F, SLC2A5, SLC39A2, TTTY14, VTN, CLMB, GPA33, SYK, FABP2, SPON1, ATOH8, STON2,
BAMBI, CCDC38, CNKSR3, CUEDC1, EBF1, ESPN, MYOZ3, OLFM4, PDE1C, PDE4C, SCUBE3, INA, SLC16A11, CCL25, XK, FCER2, KRT73, ACY1, CADM2, CELF5, CSRP2, GARIN1A, FBLL1, GPR82, GPR85,
H4C11, LRRC36, NT5C1A, NUP210L, PRL, PYY, RGS13, RHOV, RNU12, SCARNA2, SCUBE1, SEZ6L2, SNORD26, SPATA21, TUBA4B, VNN1, ITGB5, RAPGEF3, LOC606724, DPYSL3, GPC4, LOC653513, PRRT1, SERPINA1, SNORA63,
SOX2, TERC, H3C11, LPAR1, LRRTM3, KLHL29, ABCC6, AMACR, AMY1B, ASCL2, BEST1, CBARP, C1QL1, C2orf78, CA10, CNDP1, CNPY1, COL4A1, CPZ, CRHR1, CSAG3, CYP2C8, DISC1, FILIP1, GNG4,
GRIK4, HLA-G, HPSE2, HTR6, KCNA1, KCNN3, LAMB2, LPL, MEFV, MIR3677, MIR563, NLRP3, PALM2AKAP2, PKD2L1, PPP1R1C, PRAME, PTN, RAET1E, SEC14L5, SFN, SGCA, SNCB, SNORD91A, SRPX, STX19,
SULT2B1, TCHH, TLR7, TRPV5, UNC13A, CFAP52, ZNF467, ZSCAN4, ACE, CYP26A1, CDH4, SMO, ABCA4, DPF1, LILRA2, H2BC26, DISP2, SPARC, ACSM1, CDHR4, CHGB, CREG2, FLJ36777, LRRTM2, PHF21B,
PLEKHH1, PRDM12, SH2D4B, SSTR1, TBC1D26, ARHGAP42, DNAI2, GPR162, CIROZ, CLEC9A, FGF9, PTGDR, SNORD36C, SPARCL1, LGALS17A, KLHL13, SELENOM, XIRP1, PTGS2, SLC26A4, CDA, CYP3A43, H2BC17, KITLG, EPB41L3,
GNLY, ANKRD18A, AP3S2, ASCL1, BMP6, RPP38-DT, C11orf96, C20orf202, CFAP206, CCL27, CHRM4, DOC2A, DUSP8, DZIP1L, FRMD5, GGT3P, GXYLT2, H2BW4P, H2AC16, HMX2, IGFBPL1, IL17RD, IL3, INPP5J, JPH1,
KLRG2, LRAT, LRRC18, LRTM2, MATN1, MIR3134, MIR3942, MIR593, MYO7B, NBPF4, OBSL1, PLIN1, POU5F1, PPP1R3C, PRRT4, PVALB, REP15, RHOXF1, RNASE2, SERINC4, SLC24A4, SLC45A1, SLC5A11, SNORA11, SNORA15,
SNORA74A, SNORD116-18, SNORD116-28, SNTG2, SPRN, SSPOP, ST8SIA5, THBD, TMEM179, TPO, TRPM8, TYRO3P, UNC5A, VPS37D, VTRNA1-1, FN1, RAMP1, TSPOAP1, FCGRT, SCN2A, CPNE5, GPR15LG, PLXDC2, NIPAL2, GLT1D1,
YBX2, BANK1, BATF2, EPHA4, SORCS2, GIPC3, CABP1, CFAP92, KRT8, LHFPL1, LTF, MS4A6A, ZFP2, VSIG1, MAK, VIPR1, ABCA13, CACNA2D2, MTSS2, LRRC2, SIRPD, OLIG3, EPHB1, LMTK1, ANGPTL4,
BHLHE22, SPATA45, CAMK2B, CHRNA9, CLEC12B, HSPA12A, HTR2B, IRS4, KRTAP5-9, LIFR, LINC01816, MIR106B, NFIX, NNAT, PLEKHG7, PSCA, RAPGEF4, RASL11B, SIM1, SLC22A16, SLX1A-SULT1A3, STAC, WNT16, ZNF135, CACNA1I,
SLC25A41, B3GALT2, COXFA4L3, COX6B2, DOCK4, FKBP10, KLK2, LTC4S, MYL9, RASGRF1, SHC3, TEAD3, MMP15, H2BC18, ERC2, H2BC10, SALL4, SAMD4A, SLC2A12, PDE7B, THBS1, ELFN2, PLK2, TMTC1, ABHD1,
EPCAM, HTR7, NAV2, TCF7, NPAS2, IL5, F2RL1, TAMALIN, H2BC14, IRX5, JPH2, SNED1, CLCF1, CLIC3, GIPC2, PAX5, FAM241B, H4C2, MMP7, PURG, FGFBP2, ADAMTS10, BCL2L14, EDN3, RTN4R,
CC2D2B, JCHAIN, ACSM2A, ADRA1B, ALB, ALDH3A1, ANKRD26P1, ARVCF, ASPHD1, ASTL, AXL, BAIAP3, BOK, C11orf91, C1QL3, CFAP157, CCL23, CCND1, CDH17, COL6A4P1, CPNE6, CRIP3, CRISPLD2, DAGLA, DEGS2,
DGCR5, DHRS9, DNAJC22, DUOX2, ECHDC3, EPO, FABP7, FAM149A, FAM171A2, GASK1B, FGD1, FNDC8, FOXL1, FZD8, GDF15, GOLGA6C, GPRC5D, HECW1, HEPACAM, HIGD1C, HIPK4, HPN, IGFALS, IGSF22, KCNE5,
KCNMA1, LAMC2, LEMD1, LILRB3, LOC149134, LRIG3, MDS2, MGAT5B, MGC16275, MIR1206, MIR1270, MIR29A, MIR643, MIR942, MME, MMP2, MRPL42P5, MT1G, MTMR7, MYBPC1, MYH6, NEBL, OR1B1, OR5B21, PAPPA2,
PAX6, PAX9, PBX1, PCOLCE2, PDE6H, PDGFB, PEG3, PGAM2, PGLYRP4, POM121L9P, POU5F1B, PRR4, RASAL1, RMRP, RNF152, ROS1, RUNDC3A, SALL2, SCARNA21, SEMA3G, SEZ6L, SHANK3, SLC22A1, SLC8A2, SNAI1,
SNORA19, SNORA5A, SNORD116-6, SNORD116-8, SNORD116-9, SNORD37, SNORD53, SNORD88A, SPIB, TCP11, TDH, TGFA, THAP10, TMEM132A, TNXA, TRIM43, TRIM71, TSPAN11, TSPAN16, TTC39A, UCN, UPB1, VCAM1, VWA3B, ZAR1L
